Organism: Homo sapiens
Source: Enrichr library LINCS L1000 Chem Pert
Set type: genes differentially expressed after treatment with a drug or compound
Resource: https://clue.io/

Up-regulated or higher (127):
- A2M (alpha-2-macroglobulin)
- ADD3 (adducin 3)
- AGPAT1 (1-acylglycerol-3-phosphate O-acyltransferase 1)
- ALDH1A3 (aldehyde dehydrogenase 1 family member A3)
- ALDH2 (aldehyde dehydrogenase 2 family member)
- ALDH5A1 (aldehyde dehydrogenase 5 family member A1)
- ARG2 (arginase 2)
- BBX (BBX high mobility group box domain containing)
- BSG (basigin (Ok blood group))
- CALD1 (caldesmon 1)
- CCL20 (C-C motif chemokine ligand 20)
- CCL5 (C-C motif chemokine ligand 5)
- CCN1 (cellular communication network factor 1)
- CCN2 (cellular communication network factor 2)
- CD74 (CD74 molecule)
- CLIC5 (CLIC family member 5)
- COL10A1 (collagen type X alpha 1 chain)
- COL11A1 (collagen type XI alpha 1 chain)
- COL1A2 (collagen type I alpha 2 chain)
- COL3A1 (collagen type III alpha 1 chain)
- COL6A3 (collagen type VI alpha 3 chain)
- COLEC12 (collectin subfamily member 12)
- COXFA4L2 (cytochrome c oxidase hypoxia associated subunit FA4L2)
- CPM (carboxypeptidase M)
- CSRP2 (cysteine and glycine rich protein 2)
- CTSB (cathepsin B)
- CYBRD1 (cytochrome b reductase 1)
- DKK3 (dickkopf Wnt signaling pathway inhibitor 3)
- DPYSL3 (dihydropyrimidinase like 3)
- ECM1 (extracellular matrix protein 1)
- EIF5A (eukaryotic translation initiation factor 5A)
- EMP1 (epithelial membrane protein 1)
- FABP4 (fatty acid binding protein 4)
- FHL1 (four and a half LIM domains 1)
- FKBP8 (FKBP prolyl isomerase 8)
- FOLH1 (folate hydrolase 1)
- FOLR1 (folate receptor alpha)
- FST (follistatin)
- GAA (alpha glucosidase)
- GHR (growth hormone receptor)
- GPM6A (glycoprotein M6A)
- GPNMB (glycoprotein nmb)
- GPX1 (glutathione peroxidase 1)
- GPX3 (glutathione peroxidase 3)
- GUK1 (guanylate kinase 1)
- GUSBP3 (GUSB pseudogene 3)
- HLA-B (major histocompatibility complex, class I, B)
- HLA-C (major histocompatibility complex, class I, C)
- HLA-DPA1 (major histocompatibility complex, class II, DP alpha 1)
- HLA-DPB1 (major histocompatibility complex, class II, DP beta 1)
- HLA-DQA1 (major histocompatibility complex, class II, DQ alpha 1)
- HLA-DQB1 (major histocompatibility complex, class II, DQ beta 1)
- HLA-DRA (major histocompatibility complex, class II, DR alpha)
- ID4 (inhibitor of DNA binding 4)
- IFI27 (interferon alpha inducible protein 27)
- IFITM1 (interferon induced transmembrane protein 1)
- IFRD2 (interferon related developmental regulator 2)
- IGF2BP3 (insulin like growth factor 2 mRNA binding protein 3)
- IGFBP2 (insulin like growth factor binding protein 2)
- IGFBP7 (insulin like growth factor binding protein 7)
- IKZF1 (IKAROS family zinc finger 1)
- IL7R (interleukin 7 receptor)
- ISG15 (ISG15 ubiquitin like modifier)
- KCNMA1 (potassium calcium-activated channel subfamily M alpha 1)
- LDHB (lactate dehydrogenase B)
- LEF1 (lymphoid enhancer binding factor 1)
- LIMCH1 (LIM and calponin homology domains 1)
- LOXL2 (lysyl oxidase like 2)
- LYN (LYN proto-oncogene, Src family tyrosine kinase)
- MAGEA12 (MAGE family member A12)
- MAGEA3 (MAGE family member A3)
- MAGEA6 (MAGE family member A6)
- MAOA (monoamine oxidase A)
- MDFIC (MyoD family inhibitor domain containing)
- MEIS2 (Meis homeobox 2)
- MME (membrane metalloendopeptidase)
- MMP1 (matrix metallopeptidase 1)
- MMP9 (matrix metallopeptidase 9)
- MSLN (mesothelin)
- MSN (moesin)
- MT1F (metallothionein 1F)
- MT1G (metallothionein 1G)
- MT1M (metallothionein 1M)
- MXRA7 (matrix remodeling associated 7)
- NDRG1 (N-myc downstream regulated 1)
- NPDC1 (neural proliferation, differentiation and control 1)
- NR3C1 (nuclear receptor subfamily 3 group C member 1)
- NT5E (5'-nucleotidase ecto)
- NTS (neurotensin)
- NUCB1 (nucleobindin 1)
- NUPR1 (nuclear protein 1, transcriptional regulator)
- PCK1 (phosphoenolpyruvate carboxykinase 1)
- PLAU (plasminogen activator, urokinase)
- PLVAP (plasmalemma vesicle associated protein)
- PRAME (PRAME nuclear receptor transcriptional regulator)
- PSMB8 (proteasome 20S subunit beta 8)
- PSMB9 (proteasome 20S subunit beta 9)
- PSPH (phosphoserine phosphatase)
- PTGS1 (prostaglandin-endoperoxide synthase 1)
- PTPRC (protein tyrosine phosphatase receptor type C)
- RAMP1 (receptor activity modifying protein 1)
- RGS5 (regulator of G protein signaling 5)
- SDC2 (syndecan 2)
- SEL1L3 (SEL1L family member 3)
- SERPING1 (serpin family G member 1)
- SLC6A8 (solute carrier family 6 member 8)
- SOCS2 (suppressor of cytokine signaling 2)
- SOX17 (SRY-box transcription factor 17)
- SPARCL1 (SPARC like 1)
- SPRY4 (sprouty RTK signaling antagonist 4)
- SSR4 (signal sequence receptor subunit 4)
- STC1 (stanniocalcin 1)
- STEAP1 (STEAP family member 1)
- TBC1D9B (TBC1 domain family member 9B)
- TGFA (transforming growth factor alpha)
- THY1 (Thy-1 cell surface antigen)
- TIMP3 (TIMP metallopeptidase inhibitor 3)
- TMEM158 (transmembrane protein 158)
- TMEM45A (transmembrane protein 45A)
- TPP1 (tripeptidyl peptidase 1)
- TSPAN4 (tetraspanin 4)
- TSPAN7 (tetraspanin 7)
- TYROBP (transmembrane immune signaling adaptor TYROBP)
- UQCR11 (ubiquinol-cytochrome c reductase, complex III subunit XI)
- WT1 (WT1 transcription factor)
- XIST (X inactive specific transcript)
- ZSCAN18 (zinc finger and SCAN domain containing 18)

Down-regulated or lower (96):
- ACBD3 (acyl-CoA binding domain containing 3)
- ADNP (activity dependent neuroprotector homeobox)
- APEX1 (apurinic/apyrimidinic endodeoxyribonuclease 1)
- ATP1B1 (ATPase Na+/K+ transporting subunit beta 1)
- AURKA (aurora kinase A)
- BAG3 (BAG cochaperone 3)
- BASP1 (brain abundant membrane attached signal protein 1)
- CA12 (carbonic anhydrase 12)
- CALML5 (calmodulin like 5)
- CCNA2 (cyclin A2)
- CCNB2 (cyclin B2)
- CD24 (CD24 molecule)
- CDC20 (cell division cycle 20)
- CDC25A (cell division cycle 25A)
- CDCA4 (cell division cycle associated 4)
- CDK1 (cyclin dependent kinase 1)
- CDKN1B (cyclin dependent kinase inhibitor 1B)
- CSE1L (chromosome segregation 1 like)
- CSTF1 (cleavage stimulation factor subunit 1)
- CXCL14 (C-X-C motif chemokine ligand 14)
- CYP1B1 (cytochrome P450 family 1 subfamily B member 1)
- DBF4 (DBF4-CDC7 kinase regulatory subunit)
- DDIT4 (DNA damage inducible transcript 4)
- DEFB1 (defensin beta 1)
- DKK1 (dickkopf Wnt signaling pathway inhibitor 1)
- DNAJA1 (DnaJ heat shock protein family (Hsp40) member A1)
- DNAJB1 (DnaJ heat shock protein family (Hsp40) member B1)
- EED (embryonic ectoderm development)
- EIF5A (eukaryotic translation initiation factor 5A)
- FLRT3 (fibronectin leucine rich transmembrane protein 3)
- GATA3 (GATA binding protein 3)
- GSPT2 (G1 to S phase transition 2)
- H2AX (H2A.X variant histone)
- HMGB2 (high mobility group box 2)
- HNMT (histamine N-methyltransferase)
- HSPA1A (heat shock protein family A (Hsp70) member 1A)
- HSPA8 (heat shock protein family A (Hsp70) member 8)
- HSPH1 (heat shock protein family H (Hsp110) member 1)
- IDI1 (isopentenyl-diphosphate delta isomerase 1)
- IER5 (immediate early response 5)
- IGF1R (insulin like growth factor 1 receptor)
- IMPA2 (inositol monophosphatase 2)
- JCHAIN (joining chain of multimeric IgA and IgM)
- JMJD6 (jumonji domain containing 6, arginine demethylase and lysine hydroxylase)
- KEAP1 (kelch like ECH associated protein 1)
- KPNA2 (karyopherin subunit alpha 2)
- KRT14 (keratin 14)
- KRT23 (keratin 23)
- LXN (latexin)
- MAFF (MAF bZIP transcription factor F)
- MAPK6 (mitogen-activated protein kinase 6)
- MARCKS (myristoylated alanine rich protein kinase C substrate)
- MREG (melanoregulin)
- MRPS30 (mitochondrial ribosomal protein S30)
- MYB (MYB proto-oncogene, transcription factor)
- NET1 (neuroepithelial cell transforming 1)
- NGDN (neuroguidin)
- NOL11 (nucleolar protein 11)
- NOP56 (NOP56 ribonucleoprotein)
- NOTCH2 (notch receptor 2)
- NPY1R (neuropeptide Y receptor Y1)
- NRIP1 (nuclear receptor interacting protein 1)
- NUP62 (nucleoporin 62)
- NXF1 (nuclear RNA export factor 1)
- NXT1 (nuclear transport factor 2 like export factor 1)
- PCNA (proliferating cell nuclear antigen)
- PFDN4 (prefoldin subunit 4)
- PLK2 (polo like kinase 2)
- POLE2 (DNA polymerase epsilon 2, accessory subunit)
- PPM1D (protein phosphatase, Mg2+/Mn2+ dependent 1D)
- PRKCD (protein kinase C delta)
- RAE1 (ribonucleic acid export 1)
- RBM15 (RNA binding motif protein 15)
- RNPS1 (RNA binding protein with serine rich domain 1)
- RRS1 (regulator of ribosome synthesis 1)
- SFN (stratifin)
- SLC30A1 (solute carrier family 30 member 1)
- SLC38A2 (solute carrier family 38 member 2)
- SOX4 (SRY-box transcription factor 4)
- SUV39H1 (SUV39H1 histone lysine methyltransferase)
- TACSTD2 (tumor associated calcium signal transducer 2)
- TFAP2C (transcription factor AP-2 gamma)
- TIMM9 (translocase of inner mitochondrial membrane 9)
- TIPARP (TCDD inducible poly(ADP-ribose) polymerase)
- TMPO (thymopoietin)
- TOB1 (transducer of ERBB2, 1)
- TSKU (tsukushi, small leucine rich proteoglycan)
- TUBB4B (tubulin beta 4B class IVb)
- TXLNA (taxilin alpha)
- UBE2C (ubiquitin conjugating enzyme E2 C)
- UBE2I (ubiquitin conjugating enzyme E2 I)
- USP22 (ubiquitin specific peptidase 22)
- UTP3 (UTP3 small subunit processome component)
- XBP1 (X-box binding protein 1)
- YTHDF1 (YTH N6-methyladenosine RNA binding protein F1)
- ZFP36L2 (ZFP36 like 2 zinc finger CCCH-type)

Gene list: LJP005 MCF7 24H-CGP-60474-1.11
